# Nck2 Epididymal white adipose tissue Knockout GSE63510

Organism: Mus musculus
Source: Enrichr library RNA-Seq Disease Gene and Drug Signatures from GEO
Set type: genes differentially expressed between conditions of a GEO RNA-seq study
Resource: http://www.ncbi.nlm.nih.gov/geo/

Up-regulated or higher (499):
C9orf72 Dnaaf9 Bkgd A530016L24Rik Abca1 Abcd2 Ablim1 Acaa1b Acad11 Acadl Acadm Acbd4 Acox1 Acp5 Acsl1 Actn4 Acvr1c Adamts5 Adcy5 Adgrf5 Adgrl4 Adhfe1 Adig Adipoq Adipor2
Adrb3 Afdn Agpat2 Ahcyl2 Ahnak Aifm2 Ak2 Ak3 Akap12 Akt2 Aldh6a1 Aldoa Amotl1 Amotl2 Amy1 Angptl2 Angptl4 Anxa1 Anxa2 Anxa5 Anxa6 Aoc3 Ap2a2 Ap3s1 Apcdd1
Aplp2 Apmap Apoe Apol6 App Aqp1 Aqp7 Arhgap29 Arxes2 Asph Nat8l Atp1a2 Atp5f1b Atp9a B2m B3galt2 Bcap31 Bcar3 Bche Bckdhb Bcl2l13 Bcl6 Blcap Bnip3 Btnl9
C130074G19Rik C1qtnf1 C1s1 C2 C3 C4b Ca3 Cachd1 Capn2 Ca5b Cat Cav1 Cav2 Cavin1 Cavin2 Cavin3 Ccdc80 Ccl6 Ccnd2 Cd151 Cd164 Cd1d1 Cd248 Cd300lg Cd302
Cd36 Cd55 Cd74 Cdc42 Cdc42ep1 Cdh5 Cdo1 Cdr2 Cdsn Cebpa Celf2 Ces1d Cfb Chp1 Chpt1 Chrdl1 Chst1 Cib2 Cidec Clec3b Cluh Cmbl Cmklr1 Col15a1 Col3a1
Col4a1 Col4a2 Col5a1 Col5a2 Col5a3 Col6a1 Col6a2 Comt Crat Cryab Csde1 Csf1r Cst3 Ctsb Ctsd Ctsl Ctsz Cyb5a Cyp4v3 Dbi Decr1 Deptor Derl1 Dgat1 Dgat2
Dgkd Dhdh Dhrs3 Dlc1 Dmrt2 Dock8 Dpt Dram1 Dst Ebf1 Ece1 Ech1 Edem1 Eeig2 Eepd1 Efemp1 Ehd2 Eif4ebp1 Eif4g1 Emilin2 Emp1 Eng Eno1 Enpep Epas1
Epb41l2 Ephx2 Ermp1 Esyt1 Etfa Extl3 F13a1 Fabp4 Fabp5 Fads3 Fah Fam20c Fbln2 Fbln5 Fbn1 Fbxo21 Fcgrt Fgf1 Fgfr1 Fgfrl1 Fhl1 Fitm2 Fmr1 Fn1 Fry
Fstl1 Fth1 Ftl1 Fzd4 G0s2 G6pdx Gas7 Ghitm Ghr Ginm1 Gm15459 GM20388 Gnai1 Gnpat Gpat3 Gpd1 Gpt Gpx1 Gpx4 Grina Gsn Gstz1 H2-Aa H2-Ab1 H2-D1
H2-Eb1 H2-K1 H6pd Hadh Hadhb Hba-a1 Hba-a2 Hbb-bs Hbb-bt Hcar1 Hebp1 Hfe Hibadh Hibch Hmgcs1 Hmgcs2 Hp Hr Hsd17b4 Hsdl2 Hspa12a Hspg2 Htra1 Htra3 Idh3a
Ifi27 Ifi27l2a Igfbp4 Igfbp5 Ighm Insig1 Iqsec1 Isoc1 Itga6 Itga7 Itgb5 Itih5 Jup Kdr Kif1b Kirrel1 Klhdc7a Klhl5 Lama4 Lamb1 Lamc1 Lars2 Lasp1 Ldha Lep
Lgals1 Lgals12 Lgals3 Lgals3bp Lhfpl2 Lims2 Lipe Lpgat1 Lpin1 Lpl Lrp1 Lrrc58 Ltbp3 Lyz2 Man1a Map4k4 Mcam Mdfic Mest Tmt1a Mfge8 Mfng Mgll Mgst1 Mgst3
Mknk2 Mmd Mpdz Mpp1 Mrap Mrc1 Msn mt-Atp6 mt-Co2 mt-Cytb Mturn Myadm Mycbp2 Myl12a Myo1c Naaa Nap1l1 Ndrg2 Nedd4 Nedd9 Nfe2l1 Nid1 Nnat Nnmt Npc2
Npr3 Nr3c1 Nrp1 Ntrk2 Orm1 Ormdl3 Oxct1 Oxtr Pabpc1 Pakap Palmd Paqr9 Pck1 Pcolce2 Pcsk6 Pcx Pde3b Pdzd2 Pea15a Peg3 Pex19 Pfkfb3 Pgd Phgdh Phlda3
Phldb1 Piezo1 Pink1 Plaat3 Plagl1 Plin1 Plin2 Plin4 Plod3 Pltp Pmepa1 Pnpla2 Por Postn Pparg Ppp1r9b Ppp2r1b Ppp2r5a Prelp Prkar2b Prnp Prps1 Prxl2a Psap Ptp4a1
Ptpa Ptprb Pxdn Pygl Qki Rarres2 Rasd1 Rbms1 Rbp4 Reep5 Retn Retnla Retsat Rflnb Rgcc Rgl1 Rhoq Rnase4 Rnf11 Rock2 Rplp0 Rps2-ps10 Rps2-ps13 Rps6ka3 Rtl8b
Rtn4 S100a10 S100a11 S100a6 Sash1 Sc5d Scd1 Scp2 Selenbp1 Selenop Selenow Serinc1 Serpina1b Serpina3n Serpinf1 Serping1 Serpinh1 Sfrp5 Sh3glb1 Sh3pxd2a Sh3tc1 Sik2 Slc1a5 Slc25a19 Slc25a25
Slc27a1 Slc38a10 Slc48a1 Slc6a13 Slc7a10 Slfn5 Slit3 Smarcc2 Smoc1 Smpdl3a Sncg Snrk Sod3 Sorbs1 Spag9 Sparc Sptan1 Sptbn1 St13 Steap4 Sucnr1 Sulf2 Syap1 Tbc1d20 Tcaf1
Tdrp Tenm4 Thbd Thbs1 Thbs2 Thrsp Timp4 Tmbim1 Tmcc3 Tmed5 Tmem120a Tmem120b Tmem134 Tmem135 Tmem182 Tmem43 Tmem45b Tnxb Tpi1 Tpm4 Trarg1 Trf Trp53inp2 Tsc22d2 Tshr
Tspan12 Tspan7 Tspo Tuba1a Tuba1b Txnip Ucp2 Ucp3 Ugt1a6a Ugt1a6b Upk3b Utrn Vegfa Vgll3 Vim Vldlr Vsir Wwtr1 Xdh Ybx3 Ywhab Ywhag Ywhaq Zeb2

Down-regulated or lower (499):
Abca2, Abca3, Abcb5, Abcg2, Abhd2, Abr, Acaca, Acly, Acsl4, Acta1, Acta2, Actb, Actg1, Actg2, Actn1, Adam7, Adh1, Adh5, Adora1, Aebp1, Aff1, AI314180, Akr1b7, Aldh1a1, Amd1,
Ank1, Ank3, Ano1, Anxa13, Apod, Aqp9, Arel1, Arf1, Arf3, Arglu1, Arhgef25, Atg4a, Atp10b, Atp11a, Atp1a1, Atp1b1, Atp2a2, Atp2b3, Atp2b4, Azin1, B4galt1, Bag3, Basp1, BC048679, Bglap3,
Bgn, Bmp3, C7, Cacna1c, Cald1, Calm1, Calm2, Calr, Camk2g, Canx, Cbx6, Ccnd1, Cd24a, Cd52, Cdc50b, Cdh1, Cds1, Ceacam10, Celf1, Ces5a, Cfd, Cfh, Chd3, Chd9, Cited1,
Ckb, Ckm, Cldn8, Clint1, Clk1, Clu, Cmtm4, Cnn1, Cnn3, Col1a1, Col1a2, Col23a1, Col4a5, Col4a6, Col6a5, Copa, Coro2a, Cotl1, Cox4i1, Cox6c, Cp, Cpe, Cpeb4, Cpxm2, Crem,
Crip1, Crisp1, Crispld2, Crot, Crygc, Csrp1, Ctnnb1, Cuzd1, Cwc22, Cwh43, Cyb561, Cyp1b1, Cyp2e1, Cystm1, Nopchap1, Dazap2, Dcaf11, Dcn, Ddx17, Ddx5, Defb22, Defb23, Defb28, Defb42, Defb43,
Des, Dmpk, Dnaja1, Dnajc10, Dnm1l, Dpp6, Dstn, Dusp5, Dync1i2, Edem2, Eef1a1, Eef2, Ehf, Eif4b, Eif4g2, Elovl6, Emb, Emx2, Enah, Enpp2, Enpp5, Entpd4, Epcam, Erbb3, Erbin,
Ergic1, Errfi1, Ewsr1, Ezr, Fads1, Fads2, Fam20b, Fam3c, Fam91a1, Fasn, Fbln1, Fbxo32, Fgfr2, Fhod3, Fkbp4, Fkbp5, Flna, Flnb, Flnc, Fmo2, Fnbp1, Foxred2, Fus, Fxyd4, Gata3,
Gcnt1, Gk, Glb1l2, Glb1l3, Gldc, Glul, Gm10275, Atp6-ps, Gm13857, Gm15500, Gm28438, Gm28661, Gm29216, Muc21, Gnao1, Got2, Gpam, Gpx3, Grem2, Gstm1, Gstm2, Gstm7, H2az1, H3f3a, H3f3b,
Hacd3, Hdac6, Hdlbp, Hexb, Hnrnpa2b1, Hnrnpa3, Hnrnpab, Hnrnph1, Hnrnpu, Hoxd8, Hpgd, Hsp90ab1, Hsp90b1, Hspa1b, Hspa5, Hspa8, Hspb6, Huwe1, Idh1, Igfbp7, Il6st, Ilk, Ints6l, Ipmk, Iqgap2,
Irag1, Irf6, Itgb1, Itm2b, Itm2c, Itpkb, Itpr1, Itprid2, Ivns1abp, Jph2, Kcnj16, Kcnk1, Kif5c, Krt18, Krt19, Krt8, Lamc2, Lamp2, Laptm4a, Ldhb, Ldhd, Leng8, Lims1, Lman2, Lmod1,
Lpp, Lrba, Luc7l2, Luc7l3, Ly6e, Ly6f, Maged1, Mal, Mal2, Man2b1, Map1b, Mat2a, Matn2, Mdh1, Mfsd2a, Mgp, Mib1, Mid1ip1, Miga1, Mlec, Mon2, Morf4l1, Morf4l2, Msi2, mt-Co1,
mt-Co3, mt-Nd1, mt-Nd5, mt-Nd6, Mybpc1, Myh11, Myl6, Myl9, Mylk, Myo1b, Myo6, Myom1, Nampt, Net1, Niban1, Nktr, Noct, Nptn, Nr2f2, Nrbp2, Nt5e, Nucb1, Nucb2, Nucleolin, Nxf1,
Ogn, Ogt, Osbpl6, P2rx1, P4hb, Padi4, Palld, Pate1, Pate2, Pax8, Pbxip1, Pcp4, Pcp4l1, Pdia3, Pdia6, Pdlim3, Pdlim7, Pdxdc1, Pebp1, Penk, Pgap2, Pgm5, Pgrmc1, Gpi1, Pik3r1,
Pja2, Pkm, Pla2g4a, Plac8, Plau, Plcb4, Plec, Pls3, Pnisr, Pnpla3, Pou3f3, Ppib, Ppp1cb, Ppp1r12a, Ppp1r12b, Ppp1r2, Ppp6r1, Prdm10, Prkacb, Prkar2a, Prlr, Prom1, Prom2, Prps2, Prr15,
Prrc2a, Ptgds, Ptges, Ptgfrn, Ptgr1, Ptgs1, Ptgs2, Ptma, Ptprf, Ptprs, Ptprz1, Pwwp3b, Qsox1, Rassf3, Rbbp7, Rbfox3, Rbm3, Rbpms, Rcn1, Rere, Rgs2, Rnase12, Rnase9, Rnf128, RP24-560O24,
Rpl10, Rpl10-ps3, Rpl13, Rpl13a, Rpl19, Rpl21, Rpl26, Rpl3, Rpl4, Rpl6, Rpl7, Rpn1, Rps14, Rps2, Rps26, Rps27, Rps27a, Rps3, Rps3a1, Rps4x, Rps6, Rsrp1, Samd4, Saraf, Sat1,
Scara5, Scd2, Sec14l2, Sec61a1, Selenot, Serinc3, Serp1, Serpina16, Serpina1f, Sgpp1, Sh3bgr, Shmt2, Shroom3, Slc24a3, Slc28a3, Slc2a3, Slc35f2, Slc38a2, Slc38a6, Slc39a8, Slco2a1, Slmap, Smarca2, Smarcd3, Smim14,
Smoc2, Smtn, Snd1, Snrnp70, Sorbs2, Sort1, Sost, Sparcl1, Speg, Spink8, Spint2, Spint4, Spock2, Sptbn2, Srek1, Srrm1, Srrm2, Srsf11, Srsf5, Srsf6, Ssr3, Sult1e1, Suox, Svil, Aoc1l3,
Semg1, Svs4, Svs5, Syne2, Synm, Synpo2, Tagln, Tardbp, Tbc1d1, Tbc1d15, Tbx3, Tcn2, Tes, Tgfb1i1, Timp2, Tm9sf3, Tmbim6, Tmc4, Tmem252, Tmem51, Tmem64, Tmsb4x, Tnnc2, Tns1, Tpd52,
Tpm1, Tpm2, Tpt1, Tsc22d1, Tshz2, Tspan2, Ubb, Ubc, Ube2z, Uggt1, Vcl, Vcp, Vdac1, Vdac2, Vmp1, Vopp1, Wars1, Wfdc10, Wfdc13, Wfdc15b, Wfdc16, Ywhaz, Zbtb20, Zfp185

Study: GSE63510
